Organism: Homo sapiens
Source: ChEA3 benchmark signatures
Content: genes that go up after a single transcription factor is knocked out, knocked down or overexpressed (GEO study)

Genes (341):
PNKD, GLDC, CSK, CXCR4, COL5A1, COPS6, GNAI2, CLIP3, CCDC15, ECHDC2, SRSF7, CNN3, FXYD5, GALE, CAMP, BCL11A, SLC44A2, NINJ1, PI15, ILF3, PEMT, SMARCA4, DLD, XCL1, NBEAL2,
IFITM3, SNORD13, CCND1, PIEZO1, RER1, MICU1, IFNA2, CCL17, UPP1, DENND3, ZSWIM3, RGCC, NTAN1, SOX4, ZNF239, PDCL3, PAFAH1B3, RAB15, TTC27, LAG3, TFB1M, JADE2, CXCL8, PPIL1, LRSAM1,
PPM1F, COPS7B, ISOC2, ITPR1, ALDH18A1, TIMCC, WDR46, GPRC5C, EEF2K, FLOT1, PRRT3, BANF1, TNFAIP3, ZFP90, FOXO1, MUC6, HLA-F, USP30, MDC1, AMFR, RPS6KC1, UCHL1, CARMIL1, DUSP3, RINT1,
SGSM2, CKB, LNPK, BATF, PTP4A3, TNPO1, RBP5, CIB2, ZDHHC9, PIK3CD, SLC16A9, B4GALT5, LAPTM5, KLF9, EGR1, MARCKSL1, EEF1AKMT3, A4GALT, CEP135, PTPRCAP, BATF3, TNFSF4, BCOR, BIRC3, DCTD,
S100A11, SCO1, ADAM19, CCNY, LPAR5, ELP5, FARP2, CMTM3, MAP3K8, CDCA7, NECAP2, MOB3B, TOP1MT, ARMCX2, JUNB, DYNLT1, BPHL, BRI3, ST13, PHLPP2, VPREB3, VPS28, CMTM7, CCDC167, TP53BP1,
BASP1, FUT8, YTHDC2, TMEM43, CD83, B3GALNT1, PLGRKT, DOCK6, MYH9, CHEK1, ICOSLG, XXYLT1, GBP4, INKA1, CLEC2D, MAPK3, PTOV1, TOMM70, NABP1, RASGRP3, TNF, LAPTM4B, TMEM44, BIRC6, GABPB1,
SLC7A1, RIPOR1, ALKBH2, TRIOBP, EGLN3, RHOF, MYO1B, GAR1, SNORA28, GJB2, TICAM1, CKAP5, ZBTB32, HEG1, ITPR3, CD82, S100A6, DUSP2, TMSB15B, RAB3IP, PRDX6, ZNF280B, IL13RA1, IL4I1, CA4,
CXCR5, ACKR3, PPAT, MIDN, UNC119, REV1, PATE3, RUFY3, MLLT11, MEA1, TMEM216, VPS35, TMEM170B, RILPL1, HACL2, CXXC5, MAP3K7CL, TACSTD2, UBE2E2, MSRA, NFKBIZ, PLS3, SNORA12, RBBP9, TUBB2B,
GRAMD1A, DTX3L, TMEM120A, TP63, RHOBTB3, CD40, GATM, CCDC88C, METTL1, AUTS2, SCAF4, ARID1A, TMEM134, PATL1, MND1, FSTL3, SNHG15, HACD1, DENND5A, IER3, PRMT1, LSM2, HMHB1, GPR132, CHI3L2,
NPM3, IRAK3, IL32, PRMT2, PLIN3, CCL22, PCID2, BCKDK, CHCHD4, APOBEC3G, GNE, CD69, NUTF2, CARHSP1, EBI3, CDC42SE1, TNFRSF4, DUSP1, SLC20A1, ADM2, PEA15, ADAM15, NUDT15, FSCN1, BLVRA,
NAA38, SERPINB9, FANCD2, SLC25A15, FBXW4, ATXN2, TTF2, FCRL4, GLOD4, TWSG1, NCOR2, WEE1, COMT, USP11, TMTC3, ZFP69B, ARID3A, DCTPP1, SCMH1, GNG8, GCHFR, ALOX5AP, UAP1, BHLHE40, PIK3C2B,
EIF3M, ABCA3, ANGPTL4, CXCL16, TNFRSF9, NUP35, SNX27, HIC1, RASGRP1, SPINT2, PAQR7, UCK2, CHCHD6, PDSS1, UNG, TIMMDC1, CCDC90B, PRKDC, TMEM106C, UBA6, IVNS1ABP, GPT2, PIGN, RPL39L, RAVER1,
LYSMD2, ANG, IGF2R, PDCD2, BCL3, MYB, SIRPA, TSPO, ACP5, CCR7, STK3, DYNLRB1, ECHS1, TMEM42, RIGI, LRRK1, TMEM33, PGLS, INPP5E, F12, LHX2, KCTD13, NUDT14, MAP2K2, PRR32,
AGRN, ERGIC1, SOX9, FOS, TRIM47, ADPRS, CA5B, NDE1, MDFIC, SNX22, EEF1A2, CHCHD10, NDRG4, STX4, ATF5, NOTCH1

Experiment: KLF13 KD HUMAN GSE50588 CREEDSID GENE 2795 UP
